Gene list: CPC001 HA1E 24H-bw-b 70c-10.0
Species: Homo sapiens
Database: Enrichr library LINCS L1000 Chem Pert
Set type: genes differentially expressed after treatment with a drug or compound
Resource: https://clue.io/

Up-regulated or higher (47):
- GABPB1 (GA binding protein transcription factor subunit beta 1)
- DECR2 (2,4-dienoyl-CoA reductase 2)
- DHX38 (DEAH-box helicase 38)
- ERG28 (ergosterol biosynthesis 28 homolog)
- EIF1AX (eukaryotic translation initiation factor 1A X-linked)
- KCNQ3 (potassium voltage-gated channel subfamily Q member 3)
- C6orf62 (chromosome 6 open reading frame 62)
- DPF2 (double PHD fingers 2)
- CRY2 (cryptochrome circadian regulator 2)
- HUS1 (HUS1 checkpoint clamp component)
- FGFR3 (fibroblast growth factor receptor 3)
- IDUA (alpha-L-iduronidase)
- CRK (CRK proto-oncogene, adaptor protein)
- CDC14B (cell division cycle 14B)
- RENBP (renin binding protein)
- HTR5A (5-hydroxytryptamine receptor 5A)
- NR3C1 (nuclear receptor subfamily 3 group C member 1)
- CIB2 (calcium and integrin binding family member 2)
- ELP4 (elongator acetyltransferase complex subunit 4)
- CHML (CHM like Rab escort protein)
- GYS1 (glycogen synthase 1)
- ADAR (adenosine deaminase RNA specific)
- HOOK2 (hook microtubule tethering protein 2)
- CTSE (cathepsin E)
- CXCR4 (C-X-C motif chemokine receptor 4)
- ADAMTS7 (ADAM metallopeptidase with thrombospondin type 1 motif 7)
- NRG1 (neuregulin 1)
- MAPRE3 (microtubule associated protein RP/EB family member 3)
- BID (BH3 interacting domain death agonist)
- IFNGR1 (interferon gamma receptor 1)
- DGCR6L (DiGeorge syndrome critical region gene 6 like)
- PMP22 (peripheral myelin protein 22)
- AAGAB (alpha and gamma adaptin binding protein)
- ALPG (alkaline phosphatase, germ cell)
- EPS8 (EGFR pathway substrate 8, signaling adaptor)
- CLASP2 (cytoplasmic linker associated protein 2)
- CYP2E1 (cytochrome P450 family 2 subfamily E member 1)
- MISP (mitotic spindle positioning)
- NPBWR2 (neuropeptides B and W receptor 2)
- FRS2 (fibroblast growth factor receptor substrate 2)
- APOE (apolipoprotein E)
- PRP4K (pre-mRNA processing factor kinase PRP4K)
- HUNK (hormonally up-regulated Neu-associated kinase)
- DTL (denticleless E3 ubiquitin protein ligase adapter)
- WASHC3 (WASH complex subunit 3)
- CCNF (cyclin F)
- ACOX1 (acyl-CoA oxidase 1)

Down-regulated or lower (57):
- ADAM17 (ADAM metallopeptidase domain 17)
- CDKN2D (cyclin dependent kinase inhibitor 2D)
- ACAA2 (acetyl-CoA acyltransferase 2)
- EIF5B (eukaryotic translation initiation factor 5B)
- BNIP3 (BCL2 interacting protein 3)
- CLDN7 (claudin 7)
- ARHGAP28 (Rho GTPase activating protein 28)
- ASIC2 (acid sensing ion channel subunit 2)
- CACNG4 (calcium voltage-gated channel auxiliary subunit gamma 4)
- CPNE6 (copine 6)
- CDC42EP4 (CDC42 effector protein 4)
- ANXA2P2 (annexin A2 pseudogene 2)
- ZNF821 (zinc finger protein 821)
- CILP (cartilage intermediate layer protein)
- CACNG5 (calcium voltage-gated channel auxiliary subunit gamma 5)
- REX1BD (required for excision 1-B domain containing)
- REEP4 (receptor accessory protein 4)
- ARHGEF2 (Rho/Rac guanine nucleotide exchange factor 2)
- RREB1 (ras responsive element binding protein 1)
- RPA1 (replication protein A1)
- NTRK2 (neurotrophic receptor tyrosine kinase 2)
- ZNF83 (zinc finger protein 83)
- COL4A3 (collagen type IV alpha 3 chain)
- PTPN1 (protein tyrosine phosphatase non-receptor type 1)
- BNC2 (basonuclin zinc finger protein 2)
- LSM14A (LSM14A mRNA processing body assembly factor)
- PKLR (pyruvate kinase L/R)
- HDGFL3 (HDGF like 3)
- CA12 (carbonic anhydrase 12)
- PPCDC (phosphopantothenoylcysteine decarboxylase)
- IL22RA1 (interleukin 22 receptor subunit alpha 1)
- STK38 (serine/threonine kinase 38)
- CRHR1 (corticotropin releasing hormone receptor 1)
- BTD (biotinidase)
- GPR65 (G protein-coupled receptor 65)
- BAP1 (BRCA1 associated deubiquitinase 1)
- COPZ1 (coat protein complex I subunit zeta 1)
- DSN1 (DSN1 component of MIS12 kinetochore complex)
- CHP2 (calcineurin like EF-hand protein 2)
- NPEPL1 (aminopeptidase like 1)
- NOP14-AS1 (NOP14 antisense RNA 1)
- GNG5 (G protein subunit gamma 5)
- ANXA2P1 (annexin A2 pseudogene 1)
- F10 (coagulation factor X)
- PLK1 (polo like kinase 1)
- CAV1 (caveolin 1)
- AQP7 (aquaporin 7)
- GNL3L (G protein nucleolar 3 like)
- BGN (biglycan)
- DBH (dopamine beta-hydroxylase)
- CHST3 (carbohydrate sulfotransferase 3)
- ASPH (aspartate beta-hydroxylase)
- COLGALT2 (collagen beta(1-O)galactosyltransferase 2)
- NPC1 (NPC intracellular cholesterol transporter 1)
- GOSR1 (golgi SNAP receptor complex member 1)
- NAXD (NAD(P)HX dehydratase)
- CEP135 (centrosomal protein 135)
